Gene set: Benzyl Acetate-1868 mg/kg in CMC-Rat-Kidney-3d
Species: Rattus norvegicus
Database: Enrichr library DrugMatrix
Set type: genes differentially expressed in rat or human cells and tissues after a compound
Resource: https://ntp.niehs.nih.gov/drugmatrix/

Up-regulated or higher (330):
Abcc2, Acaa1b, Acox1, Acp5, Acta2, Adamts1, Adamtsl4, Adh1c, Adora3, Adtrp, Ak4, Akr1b15, Akr7a3, Ankrd37, Anp32a, Apcs, Apoe, Arf4, Arfgap3, Arid2, Arpc1b, Arrdc1, Asic3, Atp5mc2, Atp5mc3,
Atp6v1f, Banf1, Bcap31, Bdh2, C13h1orf115, C1qbp, Canx, Ccl20, Ccn2, Cd63, Cdc42, Cebpd, Chdh, Chpt1, Ciao2b, Ciapin1, Cib1, Cldn3, Cldn7, Clu, Cmpk1, Cmss1, Cnn3, Comt, Coprs,
Cotl1, Cp, Crot, Cryab, Cstb, Ctsd, Ctsl, Cubn, Cxcl10, Cxcl11, Cxcl16, Cyb5a, Cyb5r4, Cyp2e1, Cyp4a8, Dab2ip, Dazap1, Dcn, Decr1, Dgat2, Dhdds, Dusp2, Eci3, Eef1b2, Eef1g,
Ehhadh, Eif2s1, Eif3g, Eif3h, Eif4a1, Emc3, Enpp3, Epcam, Ephx1, Eps8, Esd, Etfb, Etnk1, F3, Fam107b, Fcgrt, Fgl2, Fhl1, Fkbp1a, Fkbp5, Folr1, Fth1, G6pc1, G6pd, Gadd45a,
Gars1, Gclc, Gclm, Gda, Gdf15, Gdi2, Ggh, Gja1, Gldc, Glod5, Gpnmb, Gpx2, Gpx3, Gsr, Gstm1, Gstp1, Haao, Hadhb, Haus7, Havcr1, Herpud1, Hif1a, Hmga2, Hmgb1, Hp,
Hprt1, Hspa8, Itgb1, Jagn1, Kcna2, Klf6, Kti12, Lcn2, Ldha, Ldhal1, Lgals3, Litaf, LOC103690178, LOC120102456, Lrpprc, Lsm5, Lyplal1, Mast3, Mgp, Mgst1, Micos10, Mif, Minpp1, Mpdu1, Mpst,
Mrpl15, Mrpl17, Mrps18b, Mrps35, Myh9, Nap1l1, Nat8f3, Ndrg1, Ndufa3, Nedd4l, Nek6, Nlgn2, Nme2, Npc2, Npm1, Nqo1, Nr0b2, Nr1h3, Ostf1, Oxa1l, Pabir1, Palm2akap2, Pcbp1, Pck1, Pdzk1ip1,
Pecr, Pex11a, Pgam1, Pgap6, Pgrmc1, Pigr, Plac8, Plekhb2, Plpbp, Pnpla2, Poglut3, Popdc2, Ppcs, Ppdpf, Ppfia4, Ppp2cb, Ppp2r1b, Prdx1, Prodh1, Prps1, Prr15, Prxl2b, Psat1, Psma1, Psma2,
Psma5, Psma6, Psmb10, Psmd3, Psmd4, Ptgds, Pttg1ip, Pxmp4, Pyroxd2, Rab11a, Rab11fip3, Rab5if, Rack1, Rad23b, Rai14, Rarres2, Rbbp7, Rbp1, Rexo2, Rfk, RGD1561181, Rhoa, Rhoc, Rin2, Rnf181,
Rpl10, Rpl10a, Rpl12, Rpl23, Rpl29, Rpl32, Rpl39, Rps10, Rps15, Rps17, Rps19, Rps20, Rps3a, Rps5, Rps6, Rps8, Rpsa, Rrp7a, S100a16, Sars1, Sdcbp, Sdhb, Sdhd, Sec11a, Selenbp1,
Selenoh, Selenop, Selenow, Serpina3m, Serpina3n, Serping1, Sh3bgrl3, Slc13a2, Slc20a1, Slc22a12, Slc22a5, Slc25a10, Slc25a25, Slc27a2, Slc2a2, Slc35b4, Slc37a4, Slc38a3, Slc3a2, Slc4a4, Slc6a18, Slc7a7, Slc7a9, Smad5, Smagp,
Smim14, Snrpel1, Snx5, Sod2, Sorbs1, Xdh, Spp1, Spsb1, Sptbn1, Srxn1, Ssr2, Stat3, Stradb, Suclg1, Sult1a1, Sypl1, Tacr1, Tagln2, Taldo1, Tcea3, Tcp1, Tgm2, Timm17a, Tmbim6, Tmed10,
Tmed2, Tmem147, Tmem252, Tmem82, Tnfrsf12a, Tnfsf12, Tns1, Tpm4, Tprg1l, Tpt1, Tsc22d1, Tuba1b, Tubb4b, Txn1, Txnip, Ugdh, Ugp2, UGT1A6, Upb1, Usp2, Usp5, Vmp1, Vnn1, Vps51, Wdr83os,
Wfdc2, Zc3h15-ps3, Zfp354a, Zfp36, Zwint

Down-regulated or lower (270):
Crym, Tagln, Klc1, Cdkn1c, Sult1c2a, Cdkn2c, Ldhb, Pts, Acadm, Sub1, Map4k3, Immt, Slc25a30, Enpep, Bkgd, Pklr, Fmo1, Ptcd3, Atp5mc1, Tceal9, Ndufb10, Cxxc5, Ndufb8, Atp5f1c, Sft2d2,
Atp6v1c1, Ctbp1, RT1-Da, Fgf9, Ctsh, Mrfap1, Osgin1, Tspan12, Calm2, Trim35, Smpd1, Nrep, Cndp1, Cisd1, Atp5po, Gsta2, Dnpep, Tmem50b, Cryz, Bckdhb, Mccc1, Flna, Mpc1, LOC690109, Egf,
LOC100125365, Hao2, Hsd11b2, Sostdc1, Hsbp1, Pxmp2, Lrpap1, Slc22a1, Tmlhe, Slc39a8, Dio1, Aspa, Fos, Rnf10, Plod2, Cops2, Mtmr11, Atp1b1, Gnb1, Mrps23, Hmgn1, Cox5a, Prph, Uap1l1, Nek7,
Pnp, Tln1, Acsm2, Retsat, Umod, Dpp4, Coa5, Anxa5, Slc3a1, Aadat, Acy1, Lrp2, Atp5f1a, Ccni, Churc1, Atrnl1, Psph, Plbd2, Lactb2, Ivns1abp, Ephx2, Ninj1, Kiaa1191, Prss8, Ppp1r1b,
Bmal1, Igsf11, Tmem223, Nfib, Thap4, Uba2, Glb1, Abhd17c, Tecpr1, Hadh, Iah1, Tmem14c, Tubb5, Tmem50a, Macrod1, Bbs2, Adi1, Uqcrc2, Sod1, Gucy1b2, Dcxr, Fahd2a, LOC100910973, Slc38a2, Slco1a1,
Ddc, Dusp7, Cggbp1, Ppfibp1, Zfp36l1, Tpcn1, Cx3cl1, Stt3b, Rnpep, Ahcy, Igfbp5, Camk2n1, Acaa2, Kank1, Auh, Serbp1, Septin4, H1f0, Gatm, Ehd1, Gal, Gstt3, Pcca, Prc1, Isyna1,
Timm10b, Defb1, Son, Wbp2, Gng13, Dhtkd1, Vdac2, Dpp7, Hspe1, Urod, Pbld1, Laptm4b, Galnt11, Ltbp4, Scrn2, Stmn1, Dao, C5h1orf210, Abhd14b, Fmo3, Ubl3, Nlrp6, Mtarc2, Hnmt, Nudt4,
Tmpo, Bckdk, Sparc, Plcg1, Arl2bp, Ibsp, Rpl6, Tle5, Msl2, Sesn1, Rps11, Akr1a1, Ppp1r1a, Espn, Spp2, Ces1c, Cmbl, Slc45a3, Fbln5, Oplah, Cbx6, Acss2, Cog2, Ip6k1, Clcnka,
Cltrn, Irf2bpl, Degs1, Pnrc1, Tbc1d14, Tfam, Slc22a2, Rap1gap, RGD1564906, Prodh2, Scp2, Klhdc8a, Eln, Fbp1, Bri3, Tff3, C13h1orf116, Slc25a45, Fxyd2, Nnt, Rida, Zfand6, St3gal6, Ankrd10, Mal2,
Serf2, Gbe1, Mpnd, Tspan3, Eif5, Bsg, LOC302085, Anpep, Ndufs7, Pias1, Cox7b, Rab29, Atp6ap2, Cxcl12, Kmo, Marchf6, Hibadh, Gc, Cd74, Tmed7, Mdh2, Calb1, Tnc, Cycs, Grhpr,
Tgoln2, Scnm1, Crtap, Slc7a12, Spon1, Krt7, Gsta3, Sfrp2, Anapc5, Nptxr, Marcks, Inmt, Itm2c, Eef2, Btbd1, Nit2, Slc35b3, Pah, Abhd14a, Nid2
